Set: Cytarabine-487 mg/kg in Saline-Rat-Kidney-5d
Species: Rattus norvegicus
Database: Enrichr library DrugMatrix
Set type: genes differentially expressed in rat or human cells and tissues after a compound
Resource: https://ntp.niehs.nih.gov/drugmatrix/

Up-regulated or higher (281):
Snx3 Klk1b3 Prps1 Ncl-ps1 RGD1561181 Agtrap Aldh3a2 Ppp1r1a Il6st Hpgd Lrpap1 Ermp1 Atp6ap2 Folr1 Cxxc5 Bdh2 Gnmt Spp1 Aadat Pacsin2 Fam111a Ldhal1 Lamp1 Ranbp1 Gclm
Dcn Plpbp Ctsd Prdx1 Dnajc9 Mtmr6 Zc3h7b Emc10 Hspb6 Adss2 Acaa2 Tsc22d4 LOC100125365 Cnppd1 Crym Sdhd Atp5mc3 RGD1564906 Snn Rnps1 Adipor2 Maf1 Pacc1 Hp1bp3 Emc3
Fhl1 Zfp36l2 Guk1 Tmem256 Park7 Serp1 Sumo3 G3bp2 Pole4 Eef1b2 Akr1b1 Prkar2a Pdia3 Sod1 Pold4 Pabir1 Mgst1 Idh3g Pfdn5 Clp1 Tmt1a Plod2 C13h1orf115 Mrps14 LOC690109
C10h5orf15 Ankrd37 Rbm39 Calb1 Vdac3 Decr1 Akap17a Ldha Cd63 Zfand6 Slc7a12 Ptpn11 Mrps23 Tmbim6 Dnpep Rack1 Mrfap1 Tram1 Ssr2 Hnrnpk Zfyve21 Tspan12 Cops4 Ephx2 Rida
Pccb Col4a5 Efr3a RT1-Da Pnpla2 Nfe2l2 Gclc Hip1 Nr2f2 Nudt4 Selenop Ctsh Atp5f1d Hdac6 Lad1 Odc1 Ubr7 Chd1l Slc30a9 Atp6v1a Bkgd Rnasek Ppp2ca Sptlc1 Acy1
Swi5 Rab29 Fyttd1 Lrp6 Tff3 Cyp2e1 Acot9 Slc35b3 LOC494529 Stmp1 Anpep Mxd4 Fbxo9 Rmnd5a Cdk11bl1 Bzw1 Smndc1 C18h18orf32 Tmem222 Cdo1 Copg1 Mllt6 Kansl2 Upb1 Nit1
Cldn3 Ankmy2 Copa Tmem65 Cisd1 Ubl3 Atp6v1c1 Akr7a3 Dync1i2 Retsat Plau Bckdhb Sostdc1 Tmlhe Cpne3 Gucy1b2 P4hb Gtf2h5 Cyb561 Rpp14 Abhd14a Ltbp4 Snx33 Dynll2 Eif5
Rps3a Selenof Septin4 Anp32e Prlr Nnt Pttg1ip Dpp4 Cth Psmd11 Slc25a3 Spp2 Mccc1 Clta Sdhb Tsen34 Ndufs7 Rps10 Rab11b Rad23b Ddx6 Copz1 Dmgdh Nat8f3 Ivns1abp
Tns1 Atp1b3 Bnip3l Sparcl1 Pbld1 C17h6orf62-ps1 Rere Pcbp1 Mrpl43 Ece1 Kmt5c Cnot10 Txn1 Ei24 Ankrd10 Mrps33 Kgd4 Pyroxd2 Ankrd46 Rhot1 Cndp1 Slc3a1 Wdr13 Slco1a1 Slc25a10
Mpp1 Dync1li2 Shisa5 Tspan3 Plekhb2 Hnmt Cul3 Kiaa1191 Stard7 Phb2 Larp4b Usp14 Glod5 Sdcbp Hmgn1 Laptm4b Msrb1 Csad Aldh6a1 Ppp1r1b Cs Auh Tpt1 Cd74 Ak4
Ccl6 Entpd4 Rpl6 Sypl1 Cpd Dstn Umod Eln Glul Acat1 Sf3b2 Egln1 Acss2 Echs1 Gpm6a B3GNT1 Btbd1 Srsf5 Mrps12 Mbtps1 Arl2bp Hao2 Gbe1 Pecr Ube2b
Usp7 HIAT1 Rps19 Fmo3 Ccni Ak3

Down-regulated or lower (319):
Ipo7, Mgll, Ddc, Slc22a1, Ndufs2, Ndufb8, Lrp2, Psma6, Iah1, Tsc22d1, Dram2, Slc25a25, Sptbn1, Acsl4, Slc2a2, Rai14, St3gal6, Atp5mc1, Papss1, Lyz2, Nr0b2, Mat2b, Ndufv2, Mag, Tcea3,
Trir, Cyb5a, Rpl10a, Kifc1, Fbxw11, Prss8, Tacr1, Tfrc, Rpl10, Sult1c2a, Bola1, Gsta2, Rab11fip5, Dpys, Slc16a1, Pts, Atp6v0e2, Tfam, Ndufb5, Glmp, Ndfip1, Tmem252, Trim28, Tardbp, Hexa,
Smpd1, Acadvl, Apoc1, Smad5, Pkd2, Perp, Kcna2, Isyna1, Cela1, Slc3a2, Katnbl1, Hmga2, Hspa5, Crtap, Fahd1, Rnh1, Eef2, Cyp2c11, Fxyd2, Tgoln2, Zfx, Tmed2, Stx18, Chst10, Ywhag,
Sparc, Clpx, Luc7l2, Ptgds, Pxmp4, Cltrn, Rpl32, Lage3, Csde1, Nipsnap1, UGT1A6, Tnfrsf12a, Etnk1, Pitpna, Wdr11, Sar1b, Adora3, Nherf1, Atp5f1a, Cavin3, Slc7a9, Top1, Ces1c, Ctsc, Ppp1ca,
Rpl23, G6pc1, Pum2, Cotl1, Prodh2, Mpst, Krt7, Ghdc, Prkra, Gstm1, Gsta3, Defb1, Mgat3, Ndufa10l1, Khk, Rbp1, Wfdc2, Npc2, Hoga1, Msmo1, Emc2, Psph, Kat5, Bmal1, Map2k5, Esd,
Cstb, Itgb1, Ezr, Ednrb, Rps15, Slc37a4, Atp5po, Ythdf3, Igsf11, Slc38a3, Tpcn1, LOC685548, Pcmtd2, Cfl1, Klf9, Dpp7, Hspbap1, Tln2, Erp29, Abhd17c, Vps51, Txnip, Atp5mf, Rac1, Apoe,
Popdc2, Gpx3, Fth1, Depp1, Alb, Commd9, RGD1565157, C19h19orf53, Slc22a12, Mpdu1, Trim35, Acta2, Use1, Rab17, Timm8a1, Prph, Vps29, Slc4a4, Tagln, Pnrc1, Rin2, Hspa8, Mrps5, Hp, Baat,
Ninj1, Kmt2b, Id2, Rpl12, Slc19a1, Slco1a8, Sars1, Rbbp7, Agxt2, Apcs, Araf, Hrg, Ibsp, Canx, Tgm2, LOC302085, Amfr, Gss, Dapk1, Nedd8, Faap24, Galnt11, Fbp1, Acly, Rpl39,
Ndrg1, Tbca, Mif, Crem, Gstt3, Rhoc, Ncbp1, Ccn2, Hadhb, Ivd, Mtss1, Acsm2, Atp1b1, Ethe1, Ndufa5, Cubn, Slc17a5, Nme2, Tmem39b, Tuba1b, Sert1, Apoo, Galm, Kti12, Pah,
Hspe1, Irf2bpl, Zfp36, Fads1, Jkamp, Echdc1, Ca2, Atp5pb, Myh9, Acox1, Ehd1, Alas2, Tst, Ltap1, Snx5, Pfdn2, Epcam, Kdelr2, Rrp7a, Ube2j2, Slc7a7, Dus1l, Glyatl2, Comt, Gatm,
Adh1c, Haao, Ehhadh, Tmed7, Igfbp5, Eif4a1, Cox7b, Bsg, Lamtor1, Rfx7, Bag3, Stt3b, Mgp, Tsku, Mrpl16, Nlgn2, Chmp5, Cmbl, Cpeb4, Gpx2, Per1, Numb, Hdip1, Dcxr, Golga7,
Tpp1, Cast, Akr1a1, Kansl3, LOC103690178, Aifm1, Gadd45a, Ube2l3, Cox10, Flna, Pdzk1ip1, Pklr, Shmt2, Pgap6, Ndufb7, Enpep, Palm2akap2, Slc35b4, Dars1, Gldc, Mrps25, Nptxr, Osgin1, Slc29a3, Tsc22d3,
Nrep, Inmt, Zfp524, Rpl29, Ubqln1, Psmd2, Pi4ka, Uqcrh, Abhd14b, Sod2, Slc22a2, Pcsk7, Asic3, Rhoa, Coq9, Eps8, Manf, Grpel1
